Organism: Homo sapiens
Source: Harmonizome dataset Tahoe Therapeutics Tahoe 100M Perturbation Atlas
Set type: drug perturbation
Association: gene-drug perturbation associations by differential expression of gene following drug perturbation
Measurement: gene expression by RNA-seq

Increased expression (100):
- PDE4D (phosphodiesterase 4D)
- TMSB4X (thymosin beta 4 X-linked)
- NFAT5 (nuclear factor of activated T cells 5)
- VCL (vinculin)
- EEF2 (eukaryotic translation elongation factor 2)
- EZR (ezrin)
- MINDY2 (MINDY lysine 48 deubiquitinase 2)
- FLNB (filamin B)
- PKM (pyruvate kinase M1/2)
- ADAM10 (ADAM metallopeptidase domain 10)
- EGFR (epidermal growth factor receptor)
- TJP1 (tight junction protein 1)
- ITGB1 (integrin subunit beta 1)
- HNRNPA1 (heterogeneous nuclear ribonucleoprotein A1)
- HSP90AB1 (heat shock protein 90 alpha family class B member 1)
- PPP1R15A (protein phosphatase 1 regulatory subunit 15A)
- AHNAK (AHNAK nucleoprotein)
- ANXA1 (annexin A1)
- SCD (stearoyl-CoA desaturase)
- DUSP4 (dual specificity phosphatase 4)
- SOX6 (SRY-box transcription factor 6)
- EML4 (EMAP like 4)
- PDE4B (phosphodiesterase 4B)
- NCEH1 (neutral cholesterol ester hydrolase 1)
- EEF1A1 (eukaryotic translation elongation factor 1 alpha 1)
- SPATS2L (spermatogenesis associated serine rich 2 like)
- PYGB (glycogen phosphorylase B)
- HDAC9 (histone deacetylase 9)
- SPTAN1 (spectrin alpha, non-erythrocytic 1)
- HSPA8 (heat shock protein family A (Hsp70) member 8)
- HSP90AA1 (heat shock protein 90 alpha family class A member 1)
- LDHA (lactate dehydrogenase A)
- EEF1G (eukaryotic translation elongation factor 1 gamma)
- RPL7 (ribosomal protein L7)
- LOXL3 (lysyl oxidase like 3)
- PABPC1 (poly(A) binding protein cytoplasmic 1)
- ZBTB38 (zinc finger and BTB domain containing 38)
- ECT2 (epithelial cell transforming 2)
- CITED2 (Cbp/p300 interacting transactivator with ED-rich tail 2)
- RPL3 (ribosomal protein L3)
- ZEB1 (zinc finger E-box binding homeobox 1)
- TXNRD1 (thioredoxin reductase 1)
- MYO5C (myosin VC)
- SPTBN1 (spectrin beta, non-erythrocytic 1)
- PDGFC (platelet derived growth factor C)
- LOC112694756 (uncharaterized LOC112694756)
- IQGAP1 (IQ motif containing GTPase activating protein 1)
- PRPF38B (pre-mRNA processing factor 38B)
- TGFBR3 (transforming growth factor beta receptor 3)
- SOX9 (SRY-box transcription factor 9)
- FER1L6 (fer-1 like family member 6)
- DYNC1H1 (dynein cytoplasmic 1 heavy chain 1)
- MYOF (myoferlin)
- ATP9B (ATPase phospholipid transporting 9B)
- ENO1 (enolase 1)
- DUSP6 (dual specificity phosphatase 6)
- MACF1 (microtubule actin crosslinking factor 1)
- RPL19 (ribosomal protein L19)
- TACC2 (transforming acidic coiled-coil containing protein 2)
- NPM1 (nucleophosmin 1)
- HDLBP (high density lipoprotein binding protein)
- RPL4 (ribosomal protein L4)
- MKI67 (marker of proliferation Ki-67)
- CD55 (CD55 molecule (Cromer blood group))
- ERO1A (endoplasmic reticulum oxidoreductase 1 alpha)
- SHC1 (SHC adaptor protein 1)
- EIF4A2 (eukaryotic translation initiation factor 4A2)
- HJURP (Holliday junction recognition protein)
- FAM91A1 (family with sequence similarity 91 member A1)
- MICAL2 (microtubule associated monooxygenase, calponin and LIM domain containing 2)
- MYH9 (myosin heavy chain 9)
- ARHGAP25 (Rho GTPase activating protein 25)
- ZNF608 (zinc finger protein 608)
- HSPH1 (heat shock protein family H (Hsp110) member 1)
- SQSTM1 (sequestosome 1)
- EIF4G2 (eukaryotic translation initiation factor 4 gamma 2)
- PGK1 (phosphoglycerate kinase 1)
- FBLN2 (fibulin 2)
- FAT1 (FAT atypical cadherin 1)
- BNIP3 (BCL2 interacting protein 3)
- EIF1 (eukaryotic translation initiation factor 1)
- AMOTL2 (angiomotin like 2)
- PICALM (phosphatidylinositol binding clathrin assembly protein)
- SEPTIN9 (septin 9)
- ANLN (anillin, actin binding protein)
- NFE2L2 (NFE2 like bZIP transcription factor 2)
- TRIP12 (thyroid hormone receptor interactor 12)
- CSDE1 (cold shock domain containing E1)
- RTN4 (reticulon 4)
- KIF5B (kinesin family member 5B)
- EIF4B (eukaryotic translation initiation factor 4B)
- ARIH1 (ariadne RBR E3 ubiquitin protein ligase 1)
- SERPINB1 (serpin family B member 1)
- PLK2 (polo like kinase 2)
- GALNT5 (polypeptide N-acetylgalactosaminyltransferase 5)
- BMP2K (BMP2 inducible kinase)
- NAP1L1 (nucleosome assembly protein 1 like 1)
- CORO1C (coronin 1C)
- PIWIL1 (piwi like RNA-mediated gene silencing 1)
- HNRNPU (heterogeneous nuclear ribonucleoprotein U)

Decreased expression (100):
- RBMS3 (RNA binding motif single stranded interacting protein 3)
- RPS6 (ribosomal protein S6)
- RPL35A (ribosomal protein L35a)
- CPED1 (cadherin like and PC-esterase domain containing 1)
- IMMP2L (inner mitochondrial membrane peptidase subunit 2)
- GAPDH (glyceraldehyde-3-phosphate dehydrogenase)
- TPT1 (tumor protein, translationally-controlled 1)
- MTHFD1L (methylenetetrahydrofolate dehydrogenase (NADP+ dependent) 1 like)
- RPL31 (ribosomal protein L31)
- RPL9 (ribosomal protein L9)
- RPL37A (ribosomal protein L37a)
- WSB1 (WD repeat and SOCS box containing 1)
- SLC1A3 (solute carrier family 1 member 3)
- VIM (vimentin)
- B3GALT1 (beta-1,3-galactosyltransferase 1)
- RPS19 (ribosomal protein S19)
- TMSB10 (thymosin beta 10)
- PNISR (PNN interacting serine and arginine rich protein)
- GBE1 (1,4-alpha-glucan branching enzyme 1)
- FTL (ferritin light chain)
- PFN1 (profilin 1)
- RPLP2 (ribosomal protein lateral stalk subunit P2)
- ENOX1 (ecto-NOX disulfide-thiol exchanger 1)
- RPS13 (ribosomal protein S13)
- NFIA (nuclear factor I A)
- ASCC3 (activating signal cointegrator 1 complex subunit 3)
- FUS (FUS DNA/RNA binding protein)
- S100A9 (S100 calcium binding protein A9)
- RPS27A (ribosomal protein S27a)
- FHIT (fragile histidine triad diadenosine triphosphatase)
- HLA-B (major histocompatibility complex, class I, B)
- TNFRSF11B (TNF receptor superfamily member 11b)
- CACNB4 (calcium voltage-gated channel auxiliary subunit beta 4)
- PDE10A (phosphodiesterase 10A)
- RPS29 (ribosomal protein S29)
- RPS21 (ribosomal protein S21)
- RPS3 (ribosomal protein S3)
- GNAS (GNAS complex locus)
- TUT4 (terminal uridylyl transferase 4)
- POTEF (POTE ankyrin domain family member F)
- MDM2 (MDM2 proto-oncogene)
- CAMKMT (calmodulin-lysine N-methyltransferase)
- INPP4B (inositol polyphosphate-4-phosphatase type II B)
- RBPJ (recombination signal binding protein for immunoglobulin kappa J region)
- EVI5 (ecotropic viral integration site 5)
- N4BP2L2 (NEDD4 binding protein 2 like 2)
- ANKRD12 (ankyrin repeat domain 12)
- RPL36 (ribosomal protein L36)
- DLG1 (discs large MAGUK scaffold protein 1)
- HNRNPH1 (heterogeneous nuclear ribonucleoprotein H1)
- NDRG1 (N-myc downstream regulated 1)
- MT2A (metallothionein 2A)
- ACTG1 (actin gamma 1)
- TMEM158 (transmembrane protein 158)
- RPLP1 (ribosomal protein lateral stalk subunit P1)
- PATJ (PATJ crumbs cell polarity complex component)
- EPS8 (EGFR pathway substrate 8, signaling adaptor)
- FKBP10 (FKBP prolyl isomerase 10)
- RPS14 (ribosomal protein S14)
- SUPT3H (SPT3 homolog, SAGA and STAGA complex component)
- RPS10 (ribosomal protein S10)
- RPL38 (ribosomal protein L38)
- TTC3 (tetratricopeptide repeat domain 3)
- RAD51B (RAD51 paralog B)
- FN1 (fibronectin 1)
- SLC25A5 (solute carrier family 25 member 5)
- RPS15 (ribosomal protein S15)
- MON2 (MON2 regulator of endosome-to-Golgi trafficking)
- BCL2 (BCL2 apoptosis regulator)
- SLC25A3 (solute carrier family 25 member 3)
- MSI2 (musashi RNA binding protein 2)
- WDR45B (WD repeat domain 45B)
- RPL34 (ribosomal protein L34)
- UQCRB (ubiquinol-cytochrome c reductase binding protein)
- APLF (aprataxin and PNKP like factor)
- INTS6 (integrator complex subunit 6)
- TAS2R14 (taste 2 receptor member 14)
- TRMT11 (tRNA methyltransferase 11)
- DENND4A (DENN domain containing 4A)
- NEBL (nebulette)
- RPS8 (ribosomal protein S8)
- NUCKS1 (nuclear casein kinase and cyclin dependent kinase substrate 1)
- EIF5B (eukaryotic translation initiation factor 5B)
- RPS23 (ribosomal protein S23)
- SERF2 (small EDRK-rich factor 2)
- IFITM3 (interferon induced transmembrane protein 3)
- ZCCHC7 (zinc finger CCHC-type containing 7)
- RPS25 (ribosomal protein S25)
- RPL23 (ribosomal protein L23)
- RPL11 (ribosomal protein L11)
- ATP1B3 (ATPase Na+/K+ transporting subunit beta 3)
- NBEAL1 (neurobeachin like 1)
- COX4I1 (cytochrome c oxidase subunit 4I1)
- THOC2 (THO complex subunit 2)
- PMM2 (phosphomannomutase 2)
- RYR2 (ryanodine receptor 2)
- FAM193A (family with sequence similarity 193 member A)
- TANC2 (tetratricopeptide repeat, ankyrin repeat and coiled-coil containing 2)
- COX5B (cytochrome c oxidase subunit 5B)
- UNC13A (unc-13 homolog A)

Set: Dabrafenib_SNU-1
Dabrafenib perturbation in SNU-1 cell line (Tahoe Therapeutics)
